CPC006 SNUC4 6H-parthenolide-20.0
Homo sapiens, Enrichr library LINCS L1000 Chem Pert

Set type: genes differentially expressed after treatment with a drug or compound
Resource: https://clue.io/

Up-regulated or higher (43):
- ZZEF1 (zinc finger ZZ-type and EF-hand domain containing 1)
- XPNPEP1 (X-prolyl aminopeptidase 1)
- AHCY (adenosylhomocysteinase)
- ZZZ3 (zinc finger ZZ-type containing 3)
- HSP90B1 (heat shock protein 90 beta family member 1)
- CEP85 (centrosomal protein 85)
- CACNB2 (calcium voltage-gated channel auxiliary subunit beta 2)
- CCDC59 (coiled-coil domain containing 59)
- KBTBD11 (kelch repeat and BTB domain containing 11)
- TOX4 (TOX high mobility group box family member 4)
- CHD8 (chromodomain helicase DNA binding protein 8)
- KLHL21 (kelch like family member 21)
- C1orf56 (chromosome 1 open reading frame 56)
- C1orf35 (chromosome 1 open reading frame 35)
- PWP1 (PWP1 homolog, endonuclein)
- CD44 (CD44 molecule (IN blood group))
- PTMA (prothymosin alpha)
- PPWD1 (peptidylprolyl isomerase domain and WD repeat containing 1)
- HAVCR1 (hepatitis A virus cellular receptor 1)
- DEXI (Dexi homolog)
- ERBIN (erbb2 interacting protein)
- CDC5L (cell division cycle 5 like)
- ITM2B (integral membrane protein 2B)
- NUP133 (nucleoporin 133)
- DTNA (dystrobrevin alpha)
- TERF2IP (TERF2 interacting protein)
- FGF5 (fibroblast growth factor 5)
- DICER1 (dicer 1, ribonuclease III)
- PTK2B (protein tyrosine kinase 2 beta)
- NVL (nuclear VCP like)
- APBB2 (amyloid beta precursor protein binding family B member 2)
- ADH5 (alcohol dehydrogenase 5 (class III), chi polypeptide)
- GRIN1 (glutamate ionotropic receptor NMDA type subunit 1)
- CUL4B (cullin 4B)
- DSN1 (DSN1 component of MIS12 kinetochore complex)
- AURKA (aurora kinase A)
- ASB4 (ankyrin repeat and SOCS box containing 4)
- CORO1A (coronin 1A)
- SQOR (sulfide quinone oxidoreductase)
- MARS1 (methionyl-tRNA synthetase 1)
- PHGDH (phosphoglycerate dehydrogenase)
- CD40 (CD40 molecule)
- BRD3OS (BRD3 opposite strand)

Down-regulated or lower (71):
- LOC100287387 (uncharacterized LOC100287387)
- AKR1C1 (aldo-keto reductase family 1 member C1)
- ASMT (acetylserotonin O-methyltransferase)
- XK (X-linked Kx blood group antigen, Kell and VPS13A binding protein)
- APOC4 (apolipoprotein C4)
- IPO7 (importin 7)
- FOXD2 (forkhead box D2)
- ADAM28 (ADAM metallopeptidase domain 28)
- DSP (desmoplakin)
- FPGS (folylpolyglutamate synthase)
- BCL10 (BCL10 immune signaling adaptor)
- CD320 (CD320 molecule)
- AMMECR1 (AMMECR nuclear protein 1)
- CYP3A43 (cytochrome P450 family 3 subfamily A member 43)
- CD6 (CD6 molecule)
- ABAT (4-aminobutyrate aminotransferase)
- HOXD10 (homeobox D10)
- CACYBP (calcyclin binding protein)
- NOLC1 (nucleolar and coiled-body phosphoprotein 1)
- EHD1 (EH domain containing 1)
- ELK4 (ETS transcription factor ELK4)
- CASP10 (caspase 10)
- DYNC1LI2 (dynein cytoplasmic 1 light intermediate chain 2)
- ZWINT (ZW10 interacting kinetochore protein)
- CDKL3 (cyclin dependent kinase like 3)
- ZWILCH (zwilch kinetochore protein)
- DNTTIP2 (deoxynucleotidyltransferase terminal interacting protein 2)
- ARID5B (AT-rich interaction domain 5B)
- AAK1 (AP2 associated kinase 1)
- AMIGO2 (adhesion molecule with Ig like domain 2)
- TNFRSF21 (TNF receptor superfamily member 21)
- GTF2H2B (general transcription factor IIH subunit 2B (pseudogene))
- AURKA (aurora kinase A)
- COL4A3 (collagen type IV alpha 3 chain)
- AQP1 (aquaporin 1 (Colton blood group))
- ATP6V1C1 (ATPase H+ transporting V1 subunit C1)
- AP3S2 (adaptor related protein complex 3 subunit sigma 2)
- TMEM109 (transmembrane protein 109)
- CALU (calumenin)
- BCKDK (branched chain keto acid dehydrogenase kinase)
- EYA2 (EYA transcriptional coactivator and phosphatase 2)
- HCRTR2 (hypocretin receptor 2)
- CHRNA2 (cholinergic receptor nicotinic alpha 2 subunit)
- ATF4 (activating transcription factor 4)
- HDAC6 (histone deacetylase 6)
- CENPN (centromere protein N)
- ACAT1 (acetyl-CoA acetyltransferase 1)
- GAPDH (glyceraldehyde-3-phosphate dehydrogenase)
- DAXX (death domain associated protein)
- SMARCA4 (SWI/SNF related BAF chromatin remodeling complex subunit ATPase 4)
- AKAP13 (A-kinase anchoring protein 13)
- PHKB (phosphorylase kinase regulatory subunit beta)
- CA4 (carbonic anhydrase 4)
- CAPN1 (calpain 1)
- SMNDC1 (survival motor neuron domain containing 1)
- COPZ2 (coat protein complex I subunit zeta 2)
- DCUN1D4 (defective in cullin neddylation 1 domain containing 4)
- APOA1 (apolipoprotein A1)
- ARHGAP35 (Rho GTPase activating protein 35)
- ATXN7L1 (ataxin 7 like 1)
- HMOX1 (heme oxygenase 1)
- ACO2 (aconitase 2)
- SKIC2 (SKI2 subunit of superkiller complex)
- ADAMTS7 (ADAM metallopeptidase with thrombospondin type 1 motif 7)
- ABCG1 (ATP binding cassette subfamily G member 1)
- CTSD (cathepsin D)
- SOX4 (SRY-box transcription factor 4)
- ARL6IP4 (ARF like GTPase 6 interacting protein 4)
- NTRK2 (neurotrophic receptor tyrosine kinase 2)
- ALDH18A1 (aldehyde dehydrogenase 18 family member A1)
- RAP1GAP (RAP1 GTPase activating protein)
